AP001258.4-ASO_G0245571_06-DEGs
Homo sapiens, Enrichr library FANTOM6 lncRNA KD DEGs

Set type: genes differentially expressed after knockdown, knockout, mutation or overexpression of the named gene
Resource: https://fantom.gsc.riken.jp/6/

Down-regulated or lower (36):
EFR3A, ARL13B, CROCCP3, DTD1, RRAGB, LOC100422399, MKX, GPCPD1, TRPM4, SPIN3, PTPRS, SMC6, PRDX6-AS1, NCKAP5, USP33, HACE1, PGM2, CLEC2D, ARFGEF2, TMEM230, LENG8-AS1, IFT88, CDK5RAP1, TUT4, KANTR,
EXOC4, PPM1A, ATOSA, FLRT2, ACAN, LOC105372522, SH3YL1, ZNF300P1, STARD13, IFT27, NINL
